Organism: Homo sapiens
Source: DSigDB
Evidence: expression signature from Connectivity Map microarrays

Up in HL60 cells (7):
- ADORA3 (adenosine A3 receptor)
- AREG (amphiregulin)
- DUSP1 (dual specificity phosphatase 1)
- IL13RA1 (interleukin 13 receptor subunit alpha 1)
- SDC2 (syndecan 2)
- THBS1 (thrombospondin 1)
- TSC22D3 (TSC22 domain family member 3)

Down in MCF7 cells (5):
CXCL12, EGR3, RASGRP1, STC2, ZNF652

Up in MCF7 cells (2):
INSIG1, LPIN1

Up in PC3 cells (4):
- C1orf116 (chromosome 1 open reading frame 116)
- PTGS2 (prostaglandin-endoperoxide synthase 2)
- NNMT (nicotinamide N-methyltransferase)
- DUSP1 (dual specificity phosphatase 1)

Compound: corticosterone
